Organism: Homo sapiens
Source: CytoSig, expression response to cytokine treatment

Most responsive genes, best first:
- Up: CEBPD, IFITM3, NAMPT, MVP, IL13RA1, MUC1, CASP4, GBP2, SOCS3, C1RL, B2M, PLSCR1, ERO1A, IRF9, RAB27A, ST6GAL1, PSMB10, MCL1, SAT1, STOM, STAT1, YBX3, PGK1, AHR, IFNGR1, KLF10, IRF1, ARPC1B, SERPINB1, DNAJC12, NMI, MSRB1, CTSL, LDHA, XBP1, IFNGR2, GLUL, SUSD6, JUNB, TRIB2, MT1X, ARHGDIB, IER3, MYO6, MOCOS, SOX4, CTSD, TPST2, GBE1, KDSR, TMEM45A, FEZ2, SPCS3, PNRC1, GTF2E2, GADD45G, STK3, GPI, IL1R1, ZFP36, ENPP1, PEX11A, SDF2L1, FAM214B, DNAJB9, PTP4A2, C1GALT1, LGALS3BP, GLRX, SLC7A11, TNFAIP3, RCAN1, SS18, RHOQ, PAPSS2, SAV1, SLC31A1, HSPA5, EMC2, KDM7A, IRF7, CKAP4, PRNP, SEC61G, MAP1LC3B, MTRR, CD59, PRPF18, CD44, AKR1C3, ATXN1, VWA5A, TAPBP, IMPA2, MYLIP, IL6ST, CTBP2, FNBP1L, HIVEP2, CPPED1, PARP12, CDC25B, PLPP3, R3HDM4, SIL1, GTF2B, FAH, BTG2, MID1IP1, PUS3, ETNK1, PIAS2, HMGB3, GPRC5A, NFE2L2, C12orf4, KLF6, GDE1, C12orf49, NARF, PPIF, TUBA1A, BZW2, RABGGTB, NDRG1, TMEM123, TOP1, GADD45A, TAGLN2, ABHD5, NRBF2, BAZ1A, UGDH, PANX1, CYB561D2, IRAK4, INSR, CALR, NFKBIA, PARP1, RGS16, DUSP22, SERPINB8, YIPF1, IFI6, PITPNC1, TMF1, VAPA, DDX58, MANF, MAP3K5, LRRC59, FTL, DDIT3, SMS, TES, GLA, TAP2, SPCS2, MYCBP2, IFNAR1, CSNK1D, GCNT1, NCBP2, SQSTM1, VPS33A, POR, GADD45B, TMSB10, DHRS7, RAP1B, RER1, WSB1, LSM12, ARPC1A, PDK1, DERA, CEMIP, DIS3, TXNDC9, FTH1, TMEM53, ABCD3, LYPLA1, RUFY3, LIPT1, CLDND1, ATP6V0E1, ATF6, LMAN2, MAGT1, NABP1, DDA1, RBM7, PTS, DCTN5, HPRT1, MINPP1, PMM2, ECE1, KNOP1, DTX4, VPS33B, TWF1, CYB5R4, LRP10, UBE2W, KLHL24, GABPB1, PSMD13, TMED9, NOL3, YRDC, ZNF200, TNFAIP1, SNAPC1, MYO1E, UBQLN2, RIOK3, GNS, GRPEL1, CDKN1A, AKIRIN1, SLC39A1, MED27, AP1G1, HCCS, ARMCX3, RAB5A, HEATR3, DPYD, MDK, BCAP29, MPV17, CDK7, NBAS, SSR1, STK19, LYN, PLEKHB2, CREB3L1, ACTR2, DYNC1I2
- Down: DSN1, EPHX1, DXO, ZFP36L2, DCLRE1B, DEPDC1, METTL7A, ACAA2, DHRS1, S100A10, LFNG, DLEU1, FOXN3, CDKN2C, CTDSPL, DCXR, RFC5, HELLS, TAF5, MELK, SLC2A4RG, CD9, PXMP2, ELP6, PIK3C2B, TTLL1, CBX5, CRTAP, MOCS2, MCM3, MCM4, TXNIP, TMEM106C, MYL6B, KIF23, SGCE, SGF29, STARD13, TOP2A, CAMK2N1, EHMT2, CLN3, THAP11, CREBBP, XRCC1, SPDL1, IGFBP4, GAMT, ILK, ANKRD36B, ORC6, RBM4B, DBF4, ACYP1, NSMCE4A, RBFOX2, TUBG1, CNPY3, SLC25A11, ITGB5, DNMT1, DUSP4, ZWINT, ISOC1, HNRNPH1, RGS2, NASP, RUSC1, TK1, SAC3D1, RIF1, MSH6, ZMYM3, HMMR, ECI1, ENC1, TRIP13, CKB, TRAM2, CDK2, DUT, FAM189B, UCP2, KATNA1, ZNF236, C2orf68, HCFC1R1, S100A6, PTGER4, LUC7L3, APBB2, TFDP1, STIL, PIGV, STMN1, USPL1, TEX264, UNG, TUBG2, MSH2, USP11, ICMT, NEK1, PAN2, MLST8, CENPQ, PI4KA, NAB2, DGKD, KNTC1, DUSP5, GINS2, SIAH2, CCNB2, DVL3, ACIN1, APEH, CHKA, KIAA0232, ZNF226, LIG1, GGH, POGZ, NT5DC2, S100A4, SRPK2, DDAH2, PLCD1, RBM6, IGFBP6, CDKN3, HACD3, TUBGCP4, PALB2, NDC1, RNPEP, AHNAK, RBBP7, DAXX, TOB1, GPSM2, NNT, TWSG1, TOPBP1, BANF1, UBR7, MPRIP, SMYD2, DCK, ZBTB40, DAG1, TADA3, ABAT, RMND1, C17orf75, ANKLE2, FLNA, WDHD1, FAN1, TARBP1, NELFB, ORC3, STK26, TRIM37, METTL17, MPC2, MRPL34, GMNN, DONSON, ETFB, PRR14, CSTF3, PATZ1, CD320, PLXNA2, MED12, ASB13, HGH1, CAMK2G, GSE1, THYN1, HMGB2, ZNF324, TPX2, PSRC1, PRKCI, DCLRE1A, SERPINI1, STAG2, XPC, CSRP1, SLC38A2, SPTAN1, ZNF184, HACD2, SSRP1, EBP, PCMT1, TCEA2, ZNF45, ARPP19, ABHD17B, COPS7B, NCAPG, ADI1, HSPB1, CHPT1, CKS1B, POLG2, STARD7, RAD51AP1, MRPL49, SMARCB1, LUC7L, GSTM3, BUB3, HTATSF1, PDPK1, KAT7, DDX39A, CASP6, UPF3A, FOXRED2, MYO1C, RNF38, RFC3, GPS1, ECI2, DCAKD, NDC80, TMEM39B, PFKM, PRCP, GNPTAB, PPP1R3D, IQSEC1, DHTKD1, SLC29A1, G3BP1, C7orf26, RMND5B, RAD51, RAD1, TCERG1, IARS2, TPGS2, TRIM24, PIK3R4, PCYT2, QPRT, MRPL41, NECAB3, PHF10, CENPN, CTCF, RWDD2B, SLC4A2

Cytokine: IL6